# ATP5MGL

Organism: Homo sapiens
Source: CM4AI KOLF21J CRISPRi Gene Perturbation Atlas, Harmonizome

Up-regulated genes (268):
A1CF, AASS, ABCA9, ABHD15, ADAM21, ADAMTS10, ADGRE1, ADGRE3, ADGRG3, ADRA2A, AJM1, AK5, ALB, ALPG, ANKRD60, AP3S2, APLP2, APOBEC3H, APOL4, APOL6, ARHGEF38, ARL14EP, ARL14EPL, ASB13, ASIC3,
ATP4A, AXDND1, BAIAP3, BCL6B, BICC1, BNIP5, BRDT, C1orf146, C1QTNF7, C8orf34, CAGE1, CAMK2A, CASP5, CCDC198, CCDC27, CCDC42, CCKBR, CCL25, CCN5, CCNP, CD209, CD28, CD300A, CD300LG, CD44,
CD6, CES4A, CFAP45, CHRDL2, CIAO1, CIDEA, CLCNKB, CLEC18A, CLEC18C, COL15A1, COL17A1, COL6A2, COQ10B, COX6A1, COXFA4L2, CPLANE1, CPNE5, CPNE9, CPO, CRHR1, CRIP1, CRYAB, CRYZL2P-SEC16B, CSAG2, CSDC2,
CTXND1, CX3CL1, CYP2E1, CYP3A7, DEFB134, DHRS7, DHX36, DKK2, DLK1, DNAAF1, DNAAF19, DNAH8, DNAJB13, DNAJC28, DUOX1, DUSP29, EFEMP2, EIF3D, ENO2, EPHA10, EPSTI1, ERICH4, ESPNL, EXOC1L, F2RL2,
F7, FAM131C, FCMR, FGF16, FGF18, FGF4, FKBP15, FNDC1, FNDC7, FRMPD2, FUBP3, FXYD3, G0S2, GAB3, GABRB1, GABRR3, GCKR, GEMIN2, GIT2, GLB1L, GLRB, GNAT3, GPR22, GREM1, GRIA3,
H4C14, HAS1, HGFAC, HIBCH, HLA-G, HMX1, HS3ST1, HTR4, IFT25, IFT57, IFT70A, IL33, INHBE, IRF4, IRF7, IRX4, IRX5, ISOC1, KCNE1, KCNH3, KCNS3, KCNU1, KIAA1755, KIF23, KLC2,
KLK15, LCN15, LCT, LDB3, LNP1, LOC124900192, LOC124905976, LOXL4, LRRC36, LTB4R2, MESP1, MINAR2, MKLN1, MOGAT3, MRPL18, MT1A, MUC6, MYL7, MYSM1, MYT1L, NICOL1, NPIPA8, NPNT, NT5C1A, ODAD2,
OR10AG1, OR14A2, OR2F1, OR52A5, OR8D4, OVOL3, P2RX6, P2RY11, P2RY2, PABPC1L2A, PAX7, PCDH8, PCDHAC1, PDE7B, PDGFD, PFN4, PLA2G10, PLAAT2, PNMA6F, PODN, POU5F1B, PPP1R14C, PPP2R5B, PRC1, PRDM16,
PRH2, PRPF31, PRR18, PRR20G, PRR35, PSEN2, PTH2R, RAD51AP1, RBM20, REM2, RHOJ, RNASEL, RNF220, RSPH4A, SALL3, SAMD14, SAXO4, SCARF1, SERPINB7, SERPINI2, SGMS2, SHBG, SIX3, SLC22A23, SLC46A2,
SLC47A2, SLX1A, SMIM41, SNPH, SOX30, SPAAR, SPACA5, SPDYE2B, SPI1, SPINK13, SRBD1, ST6GALNAC5, SYTL3, TAS2R30, TGOLN2, THPO, TMC3, TMPRSS4, TNFRSF6B, TNNT1, TOR1A, TRPM7, TSKS, TSSK4, TUBA3E,
TYROBP, UBL4B, UCP1, UFSP1, VXN, WASHC4, WDR54, WEE2, WFDC8, WNT9B, ZC3H6, ZNF404, ZNF467, ZNF503, ZNF556, ZNF761, ZNF773, ZXDB
